# L-670596

Organism: Homo sapiens
Source: Enrichr library LINCS L1000 Chem Pert Consensus Sigs
Set type: genes differentially expressed after treatment with a drug or compound
Resource: https://maayanlab.cloud/sigcom-lincs/#/Download

Up-regulated or higher (247):
ABCG2 ABL1 ACTN4 AHNAK AHSP AKAP8 ALAS2 AMPD3 ARL4A ASAP2 ATP10B ATP2A3 AZU1 BEX3 BNC2 BPI BRD4 BSCL2 C2CD2 CA4 CA8 CADM1 CAMP CAPN3 CASP10
CCDC86 CD177 CD40 CDCP1 CEACAM8 CERK CGA CHD8 CHGB CHMP4A CHST2 CLASRP CLC CLEC11A CLIP3 CNTN1 COCH COL1A2 COL2A1 COL9A2 COXFA4L2 CPA3 CREB3L2 CRKL CSGALNACT1
CTNNAL1 CTSD CTSG CTTN CUX1 CXCL5 CYBA CYTL1 DCT DEFA4 DEPTOR DHRS2 DLK1 DLX2 DLX5 DNAJA3 DNAJB1 DNAJC7 DPP8 EFNB2 EIF3B EIF3K EIF5A EIF5B ENC1
EPHA3 EPHA4 EPX ESR1 ESRP1 FABP5 FABP7 FGFR3 FOXG1 FXYD3 GANAB GATA2 GCG GNA11 GNAI1 GPM6B GPRC5D GULP1 GYPC HBD HIRA HK2 HSD17B11 IARS2 ICA1
ID1 ID2 ID4 IKBKE INA IPO13 IPO7 ISYNA1 ITGA6 ITPR1 JAG1 KAT6B KDM3A KIF3B KLF5 KLF7 KLHDC8A KYNU LARP1 LDHB LGR5 LSM7 LUM MAGEA12 MAGI2
MAP7 MATN2 MECOM MEIS2 MELK MFSD1 MLC1 MLLT11 MLXIP MMP12 MRPL23 MSL2 MSMB MSRA NBPF10 NDFIP1 NDN NEFH NEFM NFATC3 NFIC NLRP2 NOTCH1 NPY NRCAM
NRIP3 NUP50 OLFM4 OXA1L PCDH9 PDAP1 PDE8B PDPK1 PEG3 PFDN4 PGLS PHACTR2 PHACTR4 PHKA1 PLPP3 POPDC3 PRAME PRG2 PRKCSH PRPF19 PRR7 PRSS21 PRTN3 PTK2B PTP4A1
PTPRZ1 PVALB QPCT RAB21 RAD23B RASA4 RBP1 RELB RFTN1 RGS20 RIPK4 RND3 RNF128 RNH1 ROBO1 RPA2 RREB1 RRM1 RSL1D1 RXYLT1 SCAND1 SEMA3C SERINC5 SFRP1 SHB
SLC2A5 SMAD1 SMAD2 SNCA SOBP SOCS6 SPARCL1 SPRED2 SPRY1 SPRY2 SPRY4 SPTAN1 SPTBN1 STUB1 SV2B TALDO1 TBC1D9B TBX2 TBX3 TCEAL9 TCF4 TDP2 TENT5A TESC THOC2
TIMP1 TM9SF3 TMEM168 TMX2 TNPO3 TPSAB1 TPSB2 TRIB2 TRIM24 TXNDC9 TXNL4B U2SURP UCHL1 UTP14A WFDC1 WNT5A ZC3H12A ZC3HAV1 ZIC1 ZKSCAN1 ZNF394 ZNF91

Down-regulated or lower (246):
SRPX, JCHAIN, ALDH8A1, AHNAK2, LAPTM5, ADIRF, PAF1, VDR, GOT1, EAPP, GRN, KRT8, MYL9, CXCL14, CHST15, MICA, BAMBI, PDCD4, RGS2, ACKR3, SRGN, MAP4K4, IKZF1, TMEM176B, TSC22D3,
CAVIN3, FHL1, TMPRSS3, PPARG, AASDHPPT, ARHGAP29, GOLM1, DKK1, SCD, SERPINB9, IFI44L, FBP1, CD2, ECM1, HYOU1, POSTN, INPP5A, MMP11, LAMP3, NPY1R, PDLIM3, MRPS2, CYB5A, THBS1, SGCB,
CCL2, CRYBG1, AEBP1, EMP1, S100A8, MME, ACSL5, GLIPR1, KRT17, SOX9, AQP3, BHLHE41, PRSS23, PRF1, TNFRSF10B, CD69, SLC2A6, MSMO1, RPS6KA1, VCAM1, CD300A, BNIP3, CASP4, TPBG, SERPINB1,
DNAJC15, AREG, CCDC92, SCGB2A2, PSMB10, TFPI, TIAM1, IFITM2, CD8A, CELF2, AGT, CLIC4, GRB7, TYROBP, SORBS1, GEM, CHEK2, PLAC8, GNLY, MNDA, UFM1, HMGB3, HMGCS1, MTRR, DSE,
RRAD, ABHD4, INHBA, PSAT1, IFI44, GCA, SCGB1D2, LRRC15, RTN1, DDX3Y, PAPSS2, ALOX5, STK17A, AMIGO2, FRY, RRAS2, ABCC3, RPS6KA2, HLA-DPA1, WDTC1, CRELD2, CYFIP2, MVP, CTSC, JMJD1C,
LYZ, CX3CR1, VAMP5, HLA-B, ZNF395, FKBP11, ACAT1, ASPN, DDIT4, ITGBL1, MAL, ELP5, GPX1, EGR3, TRIM22, PCK1, WIPI1, THBS2, NNMT, TLR4, CCN2, KDM5D, ACADM, TM2D3, CD99,
SMCO4, DENND2D, ARHGEF2, HLA-DRA, LPIN1, FABP4, C1QTNF3, MSLN, PSMB9, RBKS, XBP1, F13A1, NRP1, ZBTB18, WWC3, COMP, ANXA5, TCIM, SLC35F2, P4HTM, IFI16, TBC1D31, CASP8, RRAGA, ATF3,
EIF1AY, CRISPLD2, DPYSL2, SAT1, ANGPTL2, LOX, ALDOC, ALCAM, COLEC12, ENPEP, SLC1A1, CDC25B, CXCL2, CD55, TMEM176A, ADIPOQ, PLAT, EMP2, AGTR1, NKG7, TUBA1A, TRMT11, CLPX, ARG2, COL10A1,
CCN3, IL2RB, ATP8A1, HSPB8, LIPA, EVI2A, BAG3, RPS4Y1, LZTFL1, ADH1B, SLCO1B3, COL11A1, GCH1, ERAP2, ASS1, EPYC, GBP1, S100A2, STOM, CXCL1, DEPP1, SVEP1, TSC22D1, SDC1, LPL,
PLAAT3, ADA, CTH, IFI30, SERPINA1, MAPKAPK2, ACTA2, ERBB2, IFI27, ISG15, OLFML3, CALHM2, GPX3, MS4A6A, GRB10, IRF8, SELENBP1, BLVRA, PDZK1, F2RL1, HAT1
